Organism: Mus musculus
Source: Enrichr library SysMyo Muscle Gene Sets
Set type: genes differentially expressed in disease samples or models against controls
Resource: http://sys-myo.rhcloud.com/

Down-regulated or lower (105):
1110002E22Rik, AI464131, Ankrd1, Ankrd10, Asns, Atp1a2, Atp2a1, Bag3, Bmal1, Bzw2, Capn3, Casq1, Ccn1, Ccn2, Cd44, Cdr2, Ckmt2, Cmya5, Comtd1, Cryab, Csrp3, Cth, Dnaja4, Dnajb1, Dnajb4,
DUSP13, Eda2r, Egln3, Flnc, Fosl1, Gclm, Gdf15, Hmox1, Hsp25-ps1, Hspa1a, Hspa1b, Hspb6, Hspb7, Hspb8, Hsph1, Iars1, Ifitm10, Ifrd1, Irx2, Itga7, Large1, Ldb3, Ldlr, Lmod2, Lmod3,
Lrrc2, Mb, Mef2c, Metap1, Mid1ip1, Mllt11, Mss51, Mthfd2, Musk, Mybpc1, Myh4, Mylk4, Myod1, Myom3, Nars1, Nfil3, Nfkbiz, Nqo1, Nuak1, Padi2, Pdk4, Pdlim3, Phgdh, Plk2, Pmepa1,
Porcn, Ppp2r3a, Prkg2, Psph, Ptgs2, Pycr1, Rab27b, Rhoq, Rras2, Runx1, Samd4, Shmt2, Slc1a4, Slc3a2, Slc7a11, Slc7a5, Socs3, Sqstm1, Srxn1, St3gal1, St8sia2, Tcap, Me1, Tmem182, Tnc,
Trib3, Txnrd1, Ubc, Vegfa, Xpot

Gene list: MGS1418 Murine myoblast PGC1a isoform3 overexpression v control GSE42473
Study: GSE42473
